# GRAMD2A

Organism: Homo sapiens
Source: Harmonizome dataset LINCS L1000 CMAP CRISPR Knockout Consensus Signatures
Set type: gene perturbation
Association: gene-gene associations by differential expression of gene A following perturbation of gene B
Measurement: gene expression by L1000 assay

GRAM domain containing 2A (NCBI Entrez Gene Database, 196996)

Increased expression (249):
TMEM158 WDR7 MMP12 LCN2 FCGBP OLFM4 IKBKE LGALS13 CEACAM5 MAGEA3 S100A8 HS2ST1 PDZK1IP1 DIPK1A RGS4 CEACAM7 CCL5 CHI3L1 RARRES1 JCHAIN KRT15 XPO7 MMP7 CLCA1 XIC
GABRP SRGN MMP9 PRKCA ADAMDEC1 RNASE6 AQP3 BAMBI PITX3 CDH17 DUOX2 POU2AF1 LSM5 VNN1 KLRB1 SCN3A LPAR6 GPA33 LTB ATP10B MUC2 CYBB ZG16 LY96 TRIB2
RTN1 IL2RG CARMIL1 CD27 FABP1 RGS1 TIMM22 CD38 FYB1 GCNT3 CXADR ALOX5AP BCHE SERPINB5 CCR5 CXCL8 ARHGAP15 CRELD2 PI3 HEPH CCR2 LY75 GSPT2 S100A9 MMP1
HMGCS1 SLC2A5 COG7 CTSS LRP4 DDX11 CSGALNACT1 GPX2 ADORA2B ENC1 HSD11B2 KLK3 SPINK4 VEGFA TMC5 NELL2 SOX9 PDLIM4 CD2 CD3E MUC4 MCTP1 THBS2 NKX3-1 CHST2
CD3D FCGR2B KRT5 ASH2L BCL2A1 TNFRSF17 LXN FECH ETHE1 PTPRO SOCS2 TSPO CCL20 SELL KCTD12 GZMK NOX1 PCYOX1L CASP10 BBLN PCP4 SLC44A4 ITK S100A10 TSPAN8
OSTM1 PTPN7 CTSD GAP43 MINPP1 PARM1 CD177 SLAMF7 KRT14 RRAS2 TCF7 MARCKS GZMA CD53 C1orf54 TARP PSMB9 HBD CLCA4 EVI2A COL6A3 DCUN1D1 KLHDC8A SAMSN1 SCO2
TEX10 CD69 SLC4A1 PRTN3 CLEC2B F12 CSPG5 KRT1 P3H2 SMC1A IL7 ACP5 CXCL10 CD247 PLGRKT JAG1 CTSB TLR4 SLC26A3 ABCG2 CSTA OSBPL10 PLAAT4 ADD2 CHPT1
TCN1 SH2B3 GAS1 PLN CXCL5 CRYM MS4A12 GPR171 KYNU PCCB SERPINB4 GNPTAB FN1 DPYD HOXB13 CD8A LCK PIP5K1B DEFA6 PRUNE2 XK CXCL11 CDC42 CLEC4A LEFTY1
SLC2A3 SNAI2 AKT3 SATB2 MSMO1 RNF144A ACP3 IL27RA CLDN8 LCP2 ARHGAP6 ELANE PADI2 CCRL2 IDO1 DOCK4 LGALS2 HMBS PTGER4 CCK ERLIN2 REG1B OAT S100A7 FSD1
NAT2 KDM6A CREBL2 LRRC19 RUBCNL ELF3 MNDA RFK IFT27 SUSD4 GJA1 GNE EFNB3 NFE2L3 APOBEC3G SV2A PTPRZ1 LACTB2 STEAP1 APOC1 SRD5A1 MUC13 ACTG2 CLEC5A

Decreased expression (250):
SSBP2 CLU MAP7 RPS4Y1 SLC38A1 KDM5D HSPA1A EIF1AY FIS1 MET ARHGAP29 S100P TSPAN13 RHOBTB3 KRT18 SCGB1D2 GPX3 HSPB8 FBXO11 ENPP2 SERPING1 MGLL PLAAT3 CFH CADM1
FHL1 VWF GPC3 MTCL1 COL4A5 EPHX1 EFHD1 PNN FBN2 TPBG BMP4 AKR1C3 KRT7 SELENOP CDKN1C EEF1A2 CLIC3 IGF2BP3 APOD DLK1 COQ8A SMARCA1 MSX1 ADIRF CLEC3B
TNNC1 PHACTR2 AKR1C1 RYBP DPT RHOD CAV1 MFAP4 AKR1C2 SPRED2 CHKA PLAGL1 PLA1A AZGP1 SLC16A6 COL15A1 TTN TIMP3 RHOB SCGB2A2 CRISP3 IL6 STXBP2 ELN MFAP2
CDC20 CNTN1 MAT2A CPE PERP CDV3 PLSCR3 TSPAN4 ARID4A SEPTIN10 MGP INSM1 EZR MYO5C RASSF2 LIMCH1 CYTH1 IFIT1 KLHL41 STC2 SASH1 FABP4 CHN1 CFD DDX3Y
TENT5A THBS4 ITM2A SRSF1 INPP5A COMP BAG2 KCNJ15 PDZK1 RNASE1 FRY DKK1 IL1R1 ID1 SLCO4A1 CRIP1 SLC29A1 NYNRIN RAMP3 DAAM2 SH3BP4 MX1 ENPP4 ACTA1 ZDHHC11
OSR2 DCLK1 SERPINB8 TXNIP CRISPLD2 ENTREP1 NKTR DYNLT1 ACSL1 ALDH3A1 ACKR1 ATP2A2 DST FASN CKM ENO3 GRB14 LPCAT1 FGF13 IRX5 MIR22HG PAX6 MYL2 CRIP2 ZBTB18
GRIA2 LRIG1 ATP1A2 RABGAP1L GALNT7 ACKR3 PGC ACTB PTP4A3 ADCY9 POLR2D ATP6V1G1 ACADVL FBLN2 CEMIP2 PDGFC PAFAH1B1 IFI27 MNAT1 TPM4 ADIPOR2 KANK2 LUC7L3 LTBP2 RPL10
TFPI2 PRKCZ H2BC12 BIN1 CST3 DDX21 S100A11 PNISR DGKD SLC19A2 IGFBP6 PELI2 YBX3 BIK CASP2 CRCT1 ANXA3 TGFBI HILPDA PPARG WWC3 AQP1 LGALS3BP SLC24A3 MBL2
RRAGD SIX1 TJP2 PTER EIF4A1 TTC39A RSRP1 FRS2 TCTA DYSF ERG GAB2 BTBD3 NBPF10 ISG15 TACC3 RBPJ FBXL5 RPS6KA5 MAP3K9 FOLR1 GBA1LP KCNK3 BCAT2 AUTS2
ANKS1A POGK ZIC1 GOLGA8H ITIH5 PDK3 SPARCL1 RBMS1 PTGIS FBLN1 B3GALNT1 PILRB CSRP2 SERPINA5 DKFZP586I1420 PKP4 TPD52L1 KLHL23 SERPIND1 AMOTL2 ENPP1 HACD3 TAF1D RTN2 JPT2

Link: https://ncbi.nlm.nih.gov/gene/196996
